Organism: Homo sapiens
Source: Enrichr library LINCS L1000 Chem Pert
Set type: genes differentially expressed after treatment with a drug or compound
Resource: https://clue.io/

Up-regulated or higher (146):
- AAGAB (alpha and gamma adaptin binding protein)
- ACKR4 (atypical chemokine receptor 4)
- ACSBG1 (acyl-CoA synthetase bubblegum family member 1)
- ACTL7B (actin like 7B)
- ADAMTS8 (ADAM metallopeptidase with thrombospondin type 1 motif 8)
- ADCYAP1 (adenylate cyclase activating polypeptide 1)
- ADD3 (adducin 3)
- ADH5 (alcohol dehydrogenase 5 (class III), chi polypeptide)
- AIRIM (AFG2 interacting ribosome maturation factor)
- AKR1C2 (aldo-keto reductase family 1 member C2)
- ALDH6A1 (aldehyde dehydrogenase 6 family member A1)
- AMDHD2 (amidohydrolase domain containing 2)
- ANGPT2 (angiopoietin 2)
- ANKRA2 (ankyrin repeat family A member 2)
- ANP32A (acidic nuclear phosphoprotein 32 family member A)
- APBA1 (amyloid beta precursor protein binding family A member 1)
- APBB2 (amyloid beta precursor protein binding family B member 2)
- APOE (apolipoprotein E)
- APPBP2 (amyloid beta precursor protein binding protein 2)
- ARFGAP2 (ARF GTPase activating protein 2)
- ARFIP1 (ARF interacting protein 1)
- ARHGAP35 (Rho GTPase activating protein 35)
- ARHGEF3 (Rho guanine nucleotide exchange factor 3)
- ARID5B (AT-rich interaction domain 5B)
- ATF7IP (activating transcription factor 7 interacting protein)
- ATP2A2 (ATPase sarcoplasmic/endoplasmic reticulum Ca2+ transporting 2)
- ATRX (ATRX chromatin remodeler)
- AZI2 (5-azacytidine induced 2)
- BAIAP2 (BAR/IMD domain containing adaptor protein 2)
- BARX2 (BARX homeobox 2)
- BMP10 (bone morphogenetic protein 10)
- BRD3OS (BRD3 opposite strand)
- BTG3 (BTG anti-proliferation factor 3)
- C1orf35 (chromosome 1 open reading frame 35)
- C1orf56 (chromosome 1 open reading frame 56)
- C4BPB (complement component 4 binding protein beta)
- C5 (complement C5)
- C6orf47 (chromosome 6 open reading frame 47)
- CA12 (carbonic anhydrase 12)
- CACNA2D2 (calcium voltage-gated channel auxiliary subunit alpha2delta 2)
- CALM1 (calmodulin 1)
- CAPN6 (calpain 6)
- CAPZB (capping actin protein of muscle Z-line subunit beta)
- CASP1 (caspase 1)
- CCDC144A (coiled-coil domain containing 144A)
- CCNA2 (cyclin A2)
- CCR1 (C-C motif chemokine receptor 1)
- CD84 (CD84 molecule)
- CDKL1 (cyclin dependent kinase like 1)
- CEACAM21 (CEA cell adhesion molecule 21)
- CEBPD (CCAAT enhancer binding protein delta)
- CFH (complement factor H)
- CHEK1 (checkpoint kinase 1)
- CHEK2 (checkpoint kinase 2)
- CLCN7 (Cl-/H+ antiporter 7)
- CLDN15 (claudin 15)
- CLEC16A (C-type lectin domain containing 16A)
- CLINT1 (clathrin interactor 1)
- CNKSR1 (connector enhancer of kinase suppressor of Ras 1)
- CORO1A (coronin 1A)
- CSDE1 (cold shock domain containing E1)
- CTBP2 (C-terminal binding protein 2)
- CTSS (cathepsin S)
- CXCL11 (C-X-C motif chemokine ligand 11)
- CYP51A1 (cytochrome P450 family 51 subfamily A member 1)
- DCUN1D4 (defective in cullin neddylation 1 domain containing 4)
- DDIT4 (DNA damage inducible transcript 4)
- DGKE (diacylglycerol kinase epsilon)
- DHRS2 (dehydrogenase/reductase 2)
- DIMT1 (DIM1 rRNA methyltransferase and ribosome maturation factor)
- DMWD (DM1 locus, WD repeat containing)
- DNASE1L3 (deoxyribonuclease 1L3)
- DNMT3L (DNA methyltransferase 3 like)
- DOCK6 (dedicator of cytokinesis 6)
- DPM2 (dolichyl-phosphate mannosyltransferase subunit 2, regulatory)
- DPYSL4 (dihydropyrimidinase like 4)
- DTX3 (deltex E3 ubiquitin ligase 3)
- DYNLL1 (dynein light chain LC8-type 1)
- EDEM3 (ER degradation enhancing alpha-mannosidase like protein 3)
- EED (embryonic ectoderm development)
- EPB41L2 (erythrocyte membrane protein band 4.1 like 2)
- EPN2 (epsin 2)
- EPOR (erythropoietin receptor)
- ERG (ETS transcription factor ERG)
- ESM1 (endothelial cell specific molecule 1)
- ESRRB (estrogen related receptor beta)
- EXT2 (exostosin glycosyltransferase 2)
- EZH1 (enhancer of zeste 1 polycomb repressive complex 2 subunit)
- FBN1 (fibrillin 1)
- FBXO11 (F-box protein 11)
- FBXW12 (F-box and WD repeat domain containing 12)
- FERMT2 (FERM domain containing kindlin 2)
- FLNA (filamin A)
- FLT1 (fms related receptor tyrosine kinase 1)
- FN1 (fibronectin 1)
- FOXG1 (forkhead box G1)
- FSCN1 (fascin actin-bundling protein 1)
- FSTL3 (follistatin like 3)
- GLP1R (glucagon like peptide 1 receptor)
- GLRX5 (glutaredoxin 5)
- GPR161 (G protein-coupled receptor 161)
- GRB10 (growth factor receptor bound protein 10)
- GRM4 (glutamate metabotropic receptor 4)
- GTF2F1 (general transcription factor IIF subunit 1)
- HCRTR2 (hypocretin receptor 2)
- HDAC1 (histone deacetylase 1)
- HEXA (hexosaminidase subunit alpha)
- HNRNPDL (heterogeneous nuclear ribonucleoprotein D like)
- HPRT1 (hypoxanthine phosphoribosyltransferase 1)
- HPS1 (HPS1 biogenesis of lysosomal organelles complex 3 subunit 1)
- HSD17B6 (hydroxysteroid 17-beta dehydrogenase 6)
- IAPP (islet amyloid polypeptide)
- IFNA2 (interferon alpha 2)
- JPT2 (Jupiter microtubule associated homolog 2)
- KAT6A (lysine acetyltransferase 6A)
- KLHDC2 (kelch domain containing 2)
- LINC03124 (long independently transcribed non-coding RNA 3124)
- LSM14A (LSM14A mRNA processing body assembly factor)
- MARS1 (methionyl-tRNA synthetase 1)
- MBNL1 (muscleblind like splicing regulator 1)
- ME2 (malic enzyme 2)
- MNAT1 (MNAT1 component of CDK activating kinase)
- NIPSNAP1 (nipsnap homolog 1)
- NKAPD1 (NKAP domain containing 1)
- NOL3 (nucleolar protein 3)
- NPRL3 (NPR3 like, GATOR1 complex subunit)
- NUP210 (nucleoporin 210)
- PLS1 (plastin 1)
- PRB1 (proline rich protein BstNI subfamily 1)
- PRKAG2 (protein kinase AMP-activated non-catalytic subunit gamma 2)
- PROS1 (protein S)
- PTPN2 (protein tyrosine phosphatase non-receptor type 2)
- PTPRB (protein tyrosine phosphatase receptor type B)
- RASGRF1 (Ras protein specific guanine nucleotide releasing factor 1)
- REX1BD (required for excision 1-B domain containing)
- RIPOR1 (RHO family interacting cell polarization regulator 1)
- RPP38 (ribonuclease P/MRP subunit p38)
- RPS6 (ribosomal protein S6)
- SHTN1 (shootin 1)
- SIRT3 (sirtuin 3)
- SOS2 (SOS Ras/Rho guanine nucleotide exchange factor 2)
- SPP1 (secreted phosphoprotein 1)
- TRAPPC6A (trafficking protein particle complex subunit 6A)
- ZC3H7B (zinc finger CCCH-type containing 7B)
- ZNF451 (zinc finger protein 451)
- ZWILCH (zwilch kinetochore protein)

Down-regulated or lower (272):
DIPK2B, DBN1, FERMT2, ARL1, CNTLN, EED, MACF1, LSR, GNPDA1, CAPZB, AP1S1, CCNC, GDF2, CETN3, TGFBR2, PRR5, HNRNPC, ADCK2, ACOT13, ATG2B, DTNA, ABHD2, APPBP2, OXCT1, ARAP3,
GK, C2orf68, ASTN1, CHD9, ARSD, NOLC1, ARF6, PIP4K2B, REEP4, ZNF821, BAD, ADRB2, HPCA, B3GALT4, EIF3K, PLXNB2, KANSL1L, FOLH1, AURKA, BCKDHB, CHRNA4, CLDN9, COPZ1, AGGF1, ANKHD1,
CASP7, H2BC5, CD86, CDC16, BICD2, ZNF83, HSPA1A, CES1, ARFGEF2, ARMC9, RPL39L, HGF, EFCAB14, GTPBP4, KDSR, ABCC6, ZC2HC1C, ADSS2, COIL, STAT5B, HAUS7, TSLIG2, ADAM22, REEP5, CD84,
CRK, AMH, CLK4, COL4A6, CDC42EP3, TIMM17B, TENT4A, XK, API5, UBE3B, CD164, CHIC2, GNA11, HLA-DRA, DENR, LPGAT1, FXYD7, ANGPTL4, CABIN1, ARSB, BTN3A1, APAF1, DLGAP1, AKT1, GPX7,
OPLAH, LAGE3, H2AC8, TCEA2, DDX17, CRYBB1, HTR3A, IFI44L, C6orf62, IL1B, RBM6, IKBKE, GNAI1, TGM1, CIAO3, CTTN, JMJD7, KIFBP, ACTB, C22orf31, ACTR5, PTPRK, CHST3, SYNGR3, CD47,
TEAD3, ELF5, C2CD2, ZMYM2, BMP5, COBLL1, ANKRD36BP2, HPGDS, ADAM5, DUSP3, CDKL5, IFRD1, HHLA1, MYL9, PSME2, GNB3, CHML, ARFGAP1, C7, GPM6B, ABCA1, ALDH18A1, GRK3, HROB, ANKRD34C,
ARHGAP26, PRPF18, FOLR3, ARIH2, PRDM2, CASP10, BCL6, CRYZ, KCNK15, LHCGR, GMPR2, NRIP3, SMNDC1, TPD52L2, ARL4A, MAPRE3, GUCY1A2, NUP133, IL27RA, ARF1, CPLANE1, GPATCH3, FUT2, CNOT3, AMBRA1,
GUCA2B, COA1, SPTAN1, CES3, GATA2, CNGB3, ZNF862, JMJD6, ABAT, GM2A, ADGRE3, SACK1E, WASF3, ANXA3, SNHG20, PPP1R13B, FRAT1, AP2B1, ASNS, ATP8B2, GABRG2, ADM, PLEKHH3, NR4A2, ATN1,
H2AC4, EPOR, ARMC8, GABBR2, RRP12, INPP1, GAS7, CHRNA2, ALAD, PRDM4, ARHGEF10, FCAR, DEGS1, GAS6, ANKRD12, PTMA, ACTN4, GART, BTF3, ADCY1, CACFD1, ATP8B4, FGFR2, GFPT1, BTF3P11,
HAUS6, CD33, DCAKD, ITGB5, GABRR2, FGF18, ARHGEF40, GBE1, HS6ST1, TRAM2, EFHC1, FLNB, CDC14A, ADI1, PSMG1, H2AC6, ARHGDIB, CNOT4, BCAP29, ATP5MJ, CDKN2D, GFI1B, H2AZ2, NPR2, ASB1,
CD320, PAFAH1B3, COX6B1, CAMLG, EPHA4, GPATCH1, LINC00652, PTPN21, ARMCX5, DCAF6, NALF2, COL5A1, FRAT2, KAT8, TM9SF1, EGFR, AMD1, AEBP1, TRAPPC13, OGFOD3, FUBP1, IREB2

Gene list: CPC011 VCAP 24H-mestanolone-10.0
